Organism: Homo sapiens
Source: Enrichr library L1000 Kinase and GPCR Perturbations
Set type: genes differentially expressed after knockdown, knockout, mutation or overexpression of the named gene
Resource: https://clue.io/

Up-regulated or higher (300):
AAMP, ABCC9, ABCG4, ACTL7B, ADAM20, ADAMTS3, ADCYAP1R1, ADGRG6, AFDN, ALOX12B, AMPD2, ANGPTL8, ANKMY1, APBB3, APOBEC3F, ARFGEF2, ARFRP1, ARHGEF28, ARPC2, ATG3, ATP8B3, ATXN7L3B, B3GALT4, B4GALT7, BAHCC1,
BAIAP2, BORCS8, C1QTNF1, C2orf72, CA5B, CACNA1I, CANT1, CAPN11, CAV3, CCDC134, CCDC28A, CCDC92, CCNH, CD84, CELF3, CEP41, CFAP44, CIDEA, CLCN4, COLQ, COQ8B, COX6A2, CPLANE2, CRACDL, CRH,
CRNN, CRYBG2, CXCR5, CYP2U1, CYP2W1, DAB1, DAPP1, DDX4, DIAPH3, DLC1, DLG1, DLG4, DLX6, DOCK6, DYNC2I1, E2F2, EBF2, EGR1, EIF3A, EIF3L, ELOA2, ENTREP2, EPO, EPOR, ERCC4,
ESPN, FAM106A, FAM182A, FBXO24, FBXW12, FGF22, FGFBP1, FOXE1, FRS3, FYN, GATA2, GDAP1, GHR, GLP1R, GNB1L, GNPTAB, GP6, GPR173, GPR45, GRM4, GTPBP2, GUCA1B, GUCA2B, GZMB, H4C8,
H6PD, HCN2, HLA-E, HOXD9, HYDIN, IBA57, IFNA14, IFNA21, IGF2-AS, IKZF4, ILRUN, INSL6, ITSN2, KCNA10, KCNA4, KCNE2, KCNG1, KCNIP2, KCNMB4, KCNQ3, KCTD17, KDM5A, KDSR, KIN, KIR2DL1,
KIR2DS2, KIR3DL1, KLHL18, KLRD1, KRT37, L3MBTL1, LBP, LGI1, LILRA3, LINC00597, LINC01558, LINC01587, LMAN2, LOC57399, LOC644450, LRRC31, LZTS1, MAK, MAPK4, MAPK8IP3, MARK3, MATN4, MED27, MEOX2, MGAT3,
MKRN3, MPDZ, MSH3, MSH4, MTERF4, MTRF1, MYB, MYCNOS, MYH7B, MYO9B, NCALD, NDUFB8, NEMF, NEURL1, NEUROG2, NIPSNAP2, NMUR1, NOS3, NOX5, NPY6RP, NRIP2, NTN3, OPRD1, OR2B6, OR7C1,
OSBPL10, OSBPL7, OSM, OXCT2, P4HTM, PAK6, PCDHB13, PCDHGA11, PCMTD2, PGRMC2, PHF24, PHF7, PIK3R4, PKN2, PLA2G15, PLA2G2E, PLA2G2F, PLAA, PLCB3, PODNL1, POLR1B, PPP2R1B, PRDM5, PRKCG, PRPF18,
PRR3, PSG11, PTENP1, PTPRH, PVT1, PWAR5, QRSL1, RAB2A, RALGPS2, RAPGEF3, RAPSN, RBBP9, RBMXL2, RCAN2, RGS12, RGS3, RNF146, RPL13, RPL5, RPL7, RPS6KA6, RSU1, RUFY3, SCAPER, SEMA6A,
SH2D2A, SH3PXD2A, SIRPB1, SLC12A4, SLC17A5, SLC22A17, SLC22A3, SLC25A30, SLC66A2, SLC9A7, SLCO1C1, SMC6, SMG7-AS1, SMIM2, SNHG32, SPAG11A, SPATA31C2, SPIDR, SPINK5, SS18, SSB, ST3GAL5, STN1, STRN3, STX7,
SUGP1, SULT1B1, SYDE1, SYNE2, SYNGR3, TACR1, TADA2A, TAF2, TAPT1, TAX1BP1, TBX1, TBXT, TCEAL1, TCL1B, TEDAR, TEX13A, TIA1, TIAM1, TLE6, TLX2, TMEM131, TMEM212, TMEM238L, TMPRSS5, TNMD,
TRPV4, TRPV5, TSC22D3, TSHB, TSHZ2, TUT4, VDAC3, VPS37B, VPS4B, WNT6, WSCD2, XRCC1, ZC3H7B, ZFP36, ZMAT3, ZNF160, ZNF205-AS1, ZNF274, ZNF277, ZNF34, ZNF492, ZNF721, ZNF75D, ZNF79, ZNHIT1

Down-regulated or lower (300):
A1CF, ABCC8, ABHD3, ACE, ADAM9, ADGRG1, AGAP1, AGAP2, AGMAT, AIDA, ALDH1B1, AMIGO2, AP1G1, AP5S1, APH1A, APOC1, ARHGEF5, ARSB, ASAP3, ASF1B, ASIP, AUNIP, B9D1, BMP3, BPNT2,
BSG, BTK, BUB1, C1orf159, C1orf56, CA1, CA2, CAMK2N1, CAPN5, CARHSP1, CBARP, CCDC70, CCL25, CCNE1, CDC20, CDK3, CDX2, CEBPB, CELF1, CELSR3, CENPO, CGRRF1, CHAC1, CLCC1, CNGA3,
CNOT1, COA7, COX11, COX8A, CPNE6, CPS1, CPTP, CRABP1, CROCC, CRY2, CRYAA, CST4, CST8, CTSF, CXCR6, CYTH1, DDX18, DDX47, DDX6, DERL2, DNAAF8, DNAJC16, DNAJC6, DROSHA, DYNLT3,
ECH1, EGF, EIF2B4, ELAC2, EMC1, ENOX2, EPHX2, EPM2AIP1, EPN2, ERCC6L, FABP4, FAM120A, FEM1B, FKRP, FNDC8, FOXB1, FOXD2, FOXJ3, FRMD4B, FTCD, FTSJ1, FXYD6, GAPVD1, GCGR, GDF9,
GFPT1, GGCX, GJB4, GLB1L, GLCE, GNA11, GOLGA1, GPC4, GPNMB, GPR135, HAAO, HACD1, HCRTR1, HDGF, HEATR1, HIRIP3, HOXB9, HOXC10, HTR1D, IL17A, INKA2, INPP5D, INTS14, ISCA1, ITGB4,
JAK3, JMJD4, KAT2B, KCNA3, KCNJ1, KIAA0408, KIF18A, KIF1C, KIF3C, KRT3, KRT76, LCK, LOC100130331, LONRF3, LPCAT3, LRRC8E, LSM5, LTA, LY6G6D, MAN2C1, MAS1, MBD4, MFAP3, MGAM, MIS12,
MPC2, MRPL4, MST1R, MT1X, MTHFR, NCAPG2, NCKIPSD, NCOR1, NDEL1, NDUFA13, NDUFA9, NDUFAF5, NEB, NGRN, NHEJ1, NKX2-5, NOP10, NPAS1, NPHP1, OR10C1, OR5I1, ORMDL2, OTOF, OTUD7B, OTULINL,
PANX1, PAX9, PCBP1, PCDHB1, PDCL, PDK1, PDZK1, PEX5, PHAF1, PHOX2B, PISD, PKDREJ, PKP3, PLEKHA1, PLEKHA6, PLP2, PLXNB1, PML, PMS2P5, PNMA1, POLR3F, POPDC3, PPIEL, PPM1A, PPP2R5A,
PRDM8, PRKAA2, PRKACA, PRKCA, PRPSAP2, PRSS53, PSMC3, PTCH2, PTMS, PTOV1, PUF60, PYCR1, PYY2, RAB17, RDH14, RECQL, RESF1, RETREG1, RFWD3, RFXANK, RGR, RGS19, RIF1, RNF121, RNF41,
RNFT2, RPA3, RPL27, RPL39, RPS15A, RPS29, RPS6KC1, RPUSD2, RRM2, RUNX2, SCLY, SETD2, SH2D3A, SH3BGRL3, SHLD2, SLC14A2, SLC22A6, SLC25A10, SLC25A20, SLC25A6, SLC29A3, SLC30A5, SLC35D1, SLC4A1, SLC7A9,
SMARCD1, SMG7, SMURF2, SNX10, SNX17, SP110, SP140L, SPHK2, SPTAN1, SSTR5, STUB1, SUOX, SYT11, TAOK2, TBC1D13, TCTN2, TEP1, TLCD3A, TMEM176B, TMSB10, TNFRSF10C, TPSG1, TRIM14, TRIM15, TRIM2,
TRIM3, TRIP13, TTC31, TUBB2A, TUBG2, UBE2B, UBE2O, UBTD1, URB2, USP6NL, WASHC5, WDR25, WDR44, XK, XKR8, XYLB, YJU2B, ZBTB40, ZFP64, ZFPL1, ZNF14, ZNF335, ZNF35, ZNF639, ZNF668

Set: FLT3 knockdown 96h A375
